BRD-K74305673_IMD 0354_SNUC4_6.0_h_10.0_um
Homo sapiens, Harmonizome dataset LINCS L1000 CMAP Signatures of Differentially Expressed Genes for Small Molecules

Set type: small molecule perturbation
Association: gene-small molecule associations by differential expression of gene following small molecule perturbation
Measurement: gene expression by L1000 assay

Increased expression (100):
- 1060P11.3
- ADIPOQ (adiponectin, C1Q and collagen domain containing)
- AKAP12 (A-kinase anchoring protein 12)
- AKR1C1 (aldo-keto reductase family 1 member C1)
- AKR1C2 (aldo-keto reductase family 1 member C2)
- AKR1C3 (aldo-keto reductase family 1 member C3)
- AMIGO2 (adhesion molecule with Ig like domain 2)
- ANOS1 (anosmin 1)
- AREG (amphiregulin)
- ASNS (asparagine synthetase (glutamine-hydrolyzing))
- ATF3 (activating transcription factor 3)
- ATP2B1 (ATPase plasma membrane Ca2+ transporting 1)
- BCAT1 (branched chain amino acid transaminase 1)
- CARMIL1 (capping protein regulator and myosin 1 linker 1)
- CCN1 (cellular communication network factor 1)
- CD24 (CD24 molecule)
- CD36 (CD36 molecule (CD36 blood group))
- CD55 (CD55 molecule (Cromer blood group))
- CD9 (CD9 molecule)
- CDH11 (cadherin 11)
- CFD (complement factor D)
- CHAC1 (ChaC glutathione specific gamma-glutamylcyclotransferase 1)
- CHIC2 (cysteine rich hydrophobic domain 2)
- CPB1 (carboxypeptidase B1)
- CRYAB (crystallin alpha B)
- CTH (cystathionine gamma-lyase)
- CXCL14 (C-X-C motif chemokine ligand 14)
- CXCL9 (C-X-C motif chemokine ligand 9)
- CYP51A1 (cytochrome P450 family 51 subfamily A member 1)
- DDIT3 (DNA damage inducible transcript 3)
- DDIT4 (DNA damage inducible transcript 4)
- DPYSL3 (dihydropyrimidinase like 3)
- DST (dystonin)
- EIF5 (eukaryotic translation initiation factor 5)
- EIF5A (eukaryotic translation initiation factor 5A)
- ENAH (ENAH actin regulator)
- ENPP2 (ectonucleotide pyrophosphatase/phosphodiesterase 2)
- ESR1 (estrogen receptor 1)
- EZR (ezrin)
- FABP4 (fatty acid binding protein 4)
- FGFR2 (fibroblast growth factor receptor 2)
- FHL1 (four and a half LIM domains 1)
- FLRT2 (fibronectin leucine rich transmembrane protein 2)
- FMO2 (flavin containing dimethylaniline monoxygenase 2)
- FST (follistatin)
- GEM (GTP binding protein overexpressed in skeletal muscle)
- HSPA13 (heat shock protein family A (Hsp70) member 13)
- ID1 (inhibitor of DNA binding 1)
- IFRD1 (interferon related developmental regulator 1)
- IGHD (immunoglobulin heavy constant delta)
- IGHM (immunoglobulin heavy constant mu)
- IGKC (immunoglobulin kappa constant)
- IGKV1-5 (immunoglobulin kappa variable 1-5)
- IGL (immunoglobulin lambda locus)
- IGLJ3 (immunoglobulin lambda joining 3)
- IGLV3-19 (immunoglobulin lambda variable 3-19)
- IL7R (interleukin 7 receptor)
- JCHAIN (joining chain of multimeric IgA and IgM)
- KANK1 (KN motif and ankyrin repeat domains 1)
- KRT19 (keratin 19)
- KRT23 (keratin 23)
- LPL (lipoprotein lipase)
- LYZ (lysozyme)
- MEF2C (myocyte enhancer factor 2C)
- MN1 (MN1 proto-oncogene, transcriptional regulator)
- MYOF (myoferlin)
- NDNF (neuron derived neurotrophic factor)
- NET1 (neuroepithelial cell transforming 1)
- NIBAN1 (niban apoptosis regulator 1)
- NRIP1 (nuclear receptor interacting protein 1)
- NXN (nucleoredoxin)
- P4HTM (prolyl 4-hydroxylase, transmembrane)
- PBX1 (PBX homeobox 1)
- PDGFC (platelet derived growth factor C)
- PEG10 (paternally expressed 10)
- PLIN1 (perilipin 1)
- PRKCI (protein kinase C iota)
- PTN (pleiotrophin)
- RFC2 (replication factor C subunit 2)
- SCGB1A1 (secretoglobin family 1A member 1)
- SEMA3C (semaphorin 3C)
- SFRP1 (secreted frizzled related protein 1)
- SIK1 (salt inducible kinase 1)
- SLC38A1 (solute carrier family 38 member 1)
- SLC7A11 (solute carrier family 7 member 11)
- SLIT2 (slit guidance ligand 2)
- SRC (SRC proto-oncogene, non-receptor tyrosine kinase)
- TFAP2A (transcription factor AP-2 alpha)
- TFPI (tissue factor pathway inhibitor)
- TFPI2 (tissue factor pathway inhibitor 2)
- THBS1 (thrombospondin 1)
- THBS2 (thrombospondin 2)
- TIMP1 (TIMP metallopeptidase inhibitor 1)
- TIPARP (TCDD inducible poly(ADP-ribose) polymerase)
- TM4SF1 (transmembrane 4 L six family member 1)
- TPD52L1 (TPD52 like 1)
- TSC22D3 (TSC22 domain family member 3)
- VTCN1 (V-set domain containing T cell activation inhibitor 1)
- WARS1 (tryptophanyl-tRNA synthetase 1)
- XBP1 (X-box binding protein 1)

Decreased expression (38):
ABAT, ADH5, AQP9, ATF5, ATP11B, B3GNT1, CD1A, CHI3L2, CST6, DERA, DYNLL1, ECI2, FCGBP, GRWD1, HOXB7, IL1R2, LGALS2, LY6D, MAF, MAN1C1, MSRB1, NME4, NRN1, PGAM1, PI3,
POU4F1, PTK2, RNF167, RPS11, S100A14, SDC2, SLC4A4, SORD, SPATS2L, STX1A, TLCD3A, TRAPPC3, UCHL1
